LJP005 BT20 3H-foretinib-10
Homo sapiens, Enrichr library LINCS L1000 Chem Pert

Set type: genes differentially expressed after treatment with a drug or compound
Resource: https://clue.io/

Up-regulated or higher (24):
- ADGRE5 (adhesion G protein-coupled receptor E5)
- ALDH1A1 (aldehyde dehydrogenase 1 family member A1)
- BHLHE40 (basic helix-loop-helix family member e40)
- C6orf62 (chromosome 6 open reading frame 62)
- CDKN1B (cyclin dependent kinase inhibitor 1B)
- CHAC1 (ChaC glutathione specific gamma-glutamylcyclotransferase 1)
- DDIT4 (DNA damage inducible transcript 4)
- DLK1 (delta like non-canonical Notch ligand 1)
- FAS (Fas cell surface death receptor)
- HMOX1 (heme oxygenase 1)
- ID1 (inhibitor of DNA binding 1)
- KRT19 (keratin 19)
- LTBP1 (latent transforming growth factor beta binding protein 1)
- NMU (neuromedin U)
- PDGFC (platelet derived growth factor C)
- S100P (S100 calcium binding protein P)
- SOBP (sine oculis binding protein homolog)
- STOM (stomatin)
- TGFBR2 (transforming growth factor beta receptor 2)
- TMT1A (thiol methyltransferase 1A)
- TPSAB1 (tryptase alpha/beta 1)
- TPSB2 (tryptase beta 2)
- TSC22D3 (TSC22 domain family member 3)
- TXNIP (thioredoxin interacting protein)

Down-regulated or lower (21):
DEGS1, MYC, RCAN1, CEP15, COL5A2, UCHL1, CES1, ALOX5AP, FOSL1, HBEGF, IER3, CCN1, ADM, CCNE2, CDC42SE1, CKB, VCAN, G0S2, CTSZ, EGR2, PHLDA2
